DTP3_MIA PaCa-2
Homo sapiens, Harmonizome dataset Tahoe Therapeutics Tahoe 100M Perturbation Atlas

DTP3 perturbation in MIA PaCa-2 cell line (Tahoe Therapeutics)

Set type: drug perturbation
Association: gene-drug perturbation associations by differential expression of gene following drug perturbation
Measurement: gene expression by RNA-seq

Increased expression (100):
- CAPRIN2 (caprin family member 2)
- MT2A (metallothionein 2A)
- EEF2 (eukaryotic translation elongation factor 2)
- BCAR3 (BCAR3 adaptor protein, NSP family member)
- RPS12 (ribosomal protein S12)
- WWTR1 (WW domain containing transcription regulator 1)
- MACF1 (microtubule actin crosslinking factor 1)
- MYH9 (myosin heavy chain 9)
- HNRNPA2B1 (heterogeneous nuclear ribonucleoprotein A2/B1)
- DST (dystonin)
- SQSTM1 (sequestosome 1)
- ERRFI1 (ERBB receptor feedback inhibitor 1)
- RPL37A (ribosomal protein L37a)
- PSD3 (pleckstrin and Sec7 domain containing 3)
- SMAD3 (SMAD family member 3)
- HSPA8 (heat shock protein family A (Hsp70) member 8)
- NONO (non-POU domain containing octamer binding)
- RPL31 (ribosomal protein L31)
- RPL3 (ribosomal protein L3)
- TXNRD1 (thioredoxin reductase 1)
- ITPR3 (inositol 1,4,5-trisphosphate receptor type 3)
- HIVEP3 (HIVEP zinc finger 3)
- NPM1 (nucleophosmin 1)
- PLEC (plectin)
- SRRM2 (serine/arginine repetitive matrix 2)
- RPS3 (ribosomal protein S3)
- RPL36 (ribosomal protein L36)
- EZR (ezrin)
- LOC112694756 (uncharaterized LOC112694756)
- CFLAR (CASP8 and FADD like apoptosis regulator)
- RPS17 (ribosomal protein S17)
- RPL26 (ribosomal protein L26)
- EEF1A1 (eukaryotic translation elongation factor 1 alpha 1)
- NIBAN2 (niban apoptosis regulator 2)
- ITGB1 (integrin subunit beta 1)
- SLC4A7 (solute carrier family 4 member 7)
- DYNC1H1 (dynein cytoplasmic 1 heavy chain 1)
- ARHGAP5 (Rho GTPase activating protein 5)
- OGT (O-linked N-acetylglucosamine (GlcNAc) transferase)
- ADARB1 (adenosine deaminase RNA specific B1)
- ASAP1 (ArfGAP with SH3 domain, ankyrin repeat and PH domain 1)
- YWHAG (tyrosine 3-monooxygenase/tryptophan 5-monooxygenase activation protein gamma)
- SPTAN1 (spectrin alpha, non-erythrocytic 1)
- STAT1 (signal transducer and activator of transcription 1)
- ANKRD11 (ankyrin repeat domain 11)
- ACTN1 (actinin alpha 1)
- CMIP (c-Maf inducing protein)
- DNAJC5 (DnaJ heat shock protein family (Hsp40) member C5)
- UBR4 (ubiquitin protein ligase E3 component n-recognin 4)
- PTP4A2 (protein tyrosine phosphatase 4A2)
- SLC20A1 (solute carrier family 20 member 1)
- IGF2BP3 (insulin like growth factor 2 mRNA binding protein 3)
- HNRNPH1 (heterogeneous nuclear ribonucleoprotein H1)
- PYGB (glycogen phosphorylase B)
- DDX41 (DEAD-box helicase 41)
- PPFIA4 (PPFI scaffold protein A4)
- SET (SET nuclear proto-oncogene)
- MLPH (melanophilin)
- HNRNPU (heterogeneous nuclear ribonucleoprotein U)
- ASAP2 (ArfGAP with SH3 domain, ankyrin repeat and PH domain 2)
- TNIP1 (TNFAIP3 interacting protein 1)
- CEP250 (centrosomal protein 250)
- ANGPTL4 (angiopoietin like 4)
- RPS6 (ribosomal protein S6)
- SON (SON DNA and RNA binding protein)
- GPRC5A (G protein-coupled receptor class C group 5 member A)
- SFPQ (splicing factor proline and glutamine rich)
- HNRNPA1 (heterogeneous nuclear ribonucleoprotein A1)
- RAPH1 (Ras association (RalGDS/AF-6) and pleckstrin homology domains 1)
- RERE (arginine-glutamic acid dipeptide repeats)
- ADAM17 (ADAM metallopeptidase domain 17)
- MCL1 (MCL1 apoptosis regulator, BCL2 family member)
- TRIO (trio Rho guanine nucleotide exchange factor)
- KRT8 (keratin 8)
- ZMIZ1 (zinc finger MIZ-type containing 1)
- HPCAL1 (hippocalcin like 1)
- DNAJB6 (DnaJ heat shock protein family (Hsp40) member B6)
- EEF1G (eukaryotic translation elongation factor 1 gamma)
- RLIM (ring finger protein, LIM domain interacting)
- PCNT (pericentrin)
- RACK1 (receptor for activated C kinase 1)
- SUPT6H (SPT6 homolog, histone chaperone and transcription elongation factor)
- UBA1 (ubiquitin like modifier activating enzyme 1)
- PRRC2A (proline rich coiled-coil 2A)
- MAP4K4 (mitogen-activated protein kinase kinase kinase kinase 4)
- MINK1 (misshapen like kinase 1)
- MOK (MOK protein kinase)
- SPRY4 (sprouty RTK signaling antagonist 4)
- EIF4H (eukaryotic translation initiation factor 4H)
- STX1A (syntaxin 1A)
- DNTTIP1 (deoxynucleotidyltransferase terminal interacting protein 1)
- EMP1 (epithelial membrane protein 1)
- KLC1 (kinesin light chain 1)
- AREG (amphiregulin)
- AGAP1 (ArfGAP with GTPase domain, ankyrin repeat and PH domain 1)
- DDX5 (DEAD-box helicase 5)
- NUMA1 (nuclear mitotic apparatus protein 1)
- MIDEAS (mitotic deacetylase associated SANT domain protein)
- USP9X (ubiquitin specific peptidase 9 X-linked)
- RPL23 (ribosomal protein L23)

Decreased expression (100):
- GAPDH (glyceraldehyde-3-phosphate dehydrogenase)
- PTMA (prothymosin alpha)
- DLG1 (discs large MAGUK scaffold protein 1)
- VIM (vimentin)
- HSP90B1 (heat shock protein 90 beta family member 1)
- HSPA5 (heat shock protein family A (Hsp70) member 5)
- SEMA3A (semaphorin 3A)
- SCD (stearoyl-CoA desaturase)
- ERO1A (endoplasmic reticulum oxidoreductase 1 alpha)
- TP63 (tumor protein p63)
- SRGAP1 (SLIT-ROBO Rho GTPase activating protein 1)
- CD44 (CD44 molecule (IN blood group))
- EHBP1 (EH domain binding protein 1)
- SEMA3C (semaphorin 3C)
- CANX (calnexin)
- TXNIP (thioredoxin interacting protein)
- TANC2 (tetratricopeptide repeat, ankyrin repeat and coiled-coil containing 2)
- ZFP36L1 (ZFP36 like 1 zinc finger CCCH-type)
- TMEM123 (transmembrane protein 123)
- LMAN1 (lectin, mannose binding 1)
- TMSB10 (thymosin beta 10)
- EPHA4 (EPH receptor A4)
- SMURF2 (SMAD specific E3 ubiquitin protein ligase 2)
- NUCKS1 (nuclear casein kinase and cyclin dependent kinase substrate 1)
- DPYD (dihydropyrimidine dehydrogenase)
- IMMP2L (inner mitochondrial membrane peptidase subunit 2)
- CFAP299 (cilia and flagella associated protein 299)
- WASF2 (WASP family member 2)
- MAP4 (microtubule associated protein 4)
- P4HA1 (prolyl 4-hydroxylase subunit alpha 1)
- COL5A2 (collagen type V alpha 2 chain)
- RAB7A (RAB7A, member RAS oncogene family)
- PABPC1 (poly(A) binding protein cytoplasmic 1)
- PDIA3 (protein disulfide isomerase family A member 3)
- P4HB (prolyl 4-hydroxylase subunit beta)
- FTH1 (ferritin heavy chain 1)
- SMCHD1 (structural maintenance of chromosomes flexible hinge domain containing 1)
- SRGN (serglycin)
- GLG1 (golgi glycoprotein 1)
- CADM2 (cell adhesion molecule 2)
- EFNA5 (ephrin A5)
- FTL (ferritin light chain)
- LRPPRC (leucine rich pentatricopeptide repeat containing)
- GARS1 (glycyl-tRNA synthetase 1)
- ASH1L (ASH1 like histone lysine methyltransferase)
- ANKIB1 (ankyrin repeat and IBR domain containing 1)
- ARID4B (AT-rich interaction domain 4B)
- BIRC6 (baculoviral IAP repeat containing 6)
- PIK3C2A (phosphatidylinositol-4-phosphate 3-kinase catalytic subunit type 2 alpha)
- GNAS (GNAS complex locus)
- GOLGA4 (golgin A4)
- IBTK (inhibitor of Bruton tyrosine kinase)
- BRWD1 (bromodomain and WD repeat domain containing 1)
- IFIT2 (interferon induced protein with tetratricopeptide repeats 2)
- MAP1LC3B (microtubule associated protein 1 light chain 3 beta)
- EPB41 (erythrocyte membrane protein band 4.1)
- ANKHD1 (ankyrin repeat and KH domain containing 1)
- ALDH7A1 (aldehyde dehydrogenase 7 family member A1)
- WSB1 (WD repeat and SOCS box containing 1)
- DDX60L (DExD/H-box 60 like)
- RAI1 (retinoic acid induced 1)
- PRKRIP1 (PRKR interacting protein 1)
- KTN1 (kinectin 1)
- SLC38A2 (solute carrier family 38 member 2)
- MYADM (myeloid associated differentiation marker)
- KDM2A (lysine demethylase 2A)
- IL1RAPL1 (interleukin 1 receptor accessory protein like 1)
- TIMP2 (TIMP metallopeptidase inhibitor 2)
- SPATS2L (spermatogenesis associated serine rich 2 like)
- CSMD3 (CUB and Sushi multiple domains 3)
- ZMYND8 (zinc finger MYND-type containing 8)
- HMGA1 (high mobility group AT-hook 1)
- ARL6IP1 (ARL6 interacting reticulophagy regulator 1)
- KLF6 (KLF transcription factor 6)
- ZCCHC7 (zinc finger CCHC-type containing 7)
- JMJD1C (jumonji domain containing 1C)
- FAF1 (Fas associated factor 1)
- PHLDA1 (pleckstrin homology like domain family A member 1)
- IARS1 (isoleucyl-tRNA synthetase 1)
- CITED2 (Cbp/p300 interacting transactivator with ED-rich tail 2)
- ANKRD28 (ankyrin repeat domain 28)
- MBD5 (methyl-CpG binding domain protein 5)
- TAF1D (TATA-box binding protein associated factor, RNA polymerase I subunit D)
- ENO2 (enolase 2)
- EIF4A1 (eukaryotic translation initiation factor 4A1)
- NF1 (neurofibromin 1)
- RBM25 (RNA binding motif protein 25)
- TM4SF1 (transmembrane 4 L six family member 1)
- TAPBP (TAP binding protein)
- NBEAL1 (neurobeachin like 1)
- EIF2AK2 (eukaryotic translation initiation factor 2 alpha kinase 2)
- ZNF292 (zinc finger protein 292)
- FNIP1 (folliculin interacting protein 1)
- SRP54 (signal recognition particle 54)
- VDAC1 (voltage dependent anion channel 1)
- HSPD1 (heat shock protein family D (Hsp60) member 1)
- KHDRBS1 (KH RNA binding domain containing, signal transduction associated 1)
- RIGI (RNA sensor RIG-I)
- MYOF (myoferlin)
- PLIN2 (perilipin 2)
